Gene set: STAT3_OE_GDS3444_576_mouse_Cultured embryonic stem (ES) cells
Species: Mus musculus (genes given as human orthologs)
Database: Harmonizome dataset GEO Signatures of Differentially Expressed Genes for Gene Perturbations
Study: GDS3444
Link: http://www.ncbi.nlm.nih.gov/geo/query/acc.cgi?acc=GDS3444
Set type: gene perturbation
Association: gene-gene associations by differential expression of gene A following perturbation of gene B
Measurement: gene expression by microarray

Increased expression (243):
MAF1, PPIE, CSF2, DTL, TLR7, ST3GAL1, PYGM, NFYB, AHNAK, IL18RAP, TFPT, SUV39H2, ST8SIA4, CSTF1, SLC35A4, SETD6, ITGA5, LIMCH1, TULP3, ENSA, MTMR7, IPO8, PTH, JAG2, TFIP11,
CDH9, FGFR3, ALG2, CYP21A2, PPEF2, NDUFS1, ITGAE, SOWAHA, CIZ1, DARS1, BMS1, STIL, UGT2B28, MICOS10, ESR1, ABCD2, FBXO9, PSMC4, TGFBR1, NKX6-2, PRSS58, UBE2Z, HOMER2, TLL1, AKT1S1,
HERPUD1, THYN1, RAB3D, NSMCE4A, DUSP6, H2BC18, POMC, PARP2, XPA, GUK1, DDHD1, PTGIR, GAPDH, HOXA1, WAS, IGFBP7, MOGS, FAM3B, ANXA10, CLVS1, PRRX1, UEVLD, MAL, D2HGDH, SPA17,
MYBL1, NKX2-2, IFT70B, PLEKHA7, ACP1, SLC35H1, EIF2S2, MATN3, CIAO2B, HOXA2, MAGED2, NUSAP1, WRN, PITHD1, SMAD4, MYBBP1A, SOCS3, ENTR1, WNT5A, MCM6, PTGFR, APCS, SAE1, FIGNL1, IL15,
GGH, SERPINB1, SYCN, KCNA7, KRT13, SCG5, PSMA1, MED12L, TUBB3, TFF1, EIF4B, TIMM9, ENPP1, C3AR1, GBE1, MAP3K6, PDCD2, GPN1, ZNF354A, PTPRC, RNF103, GSC, PRKD3, VNN1, PSPC1,
NPR1, PCBP2, TUBB, RIDA, ACTR10, GJB4, IKBKB, MAPK8, BCL3, ATP2A3, SERPIND1, CD99L2, JMJD8, GNMT, REEP1, PGP, STX1A, NFIL3, ART3, NMU, TNFSF4, CD3G, RBM15, SLC2A2, POPDC3,
HEMGN, MARCHF7, REL, FOXQ1, ID3, ABCC1, UPP2, NR1D1, TMCO1, DCAF1, ELAVL3, NHERF2, IRS1, INHBE, CAPN5, NPEPL1, C1QTNF12, FGF6, LSM7, VPS37A, PROX1, BMPR1B, CXCR5, PEX19, TFR2,
RFNG, RPL35A, ZDHHC14, PLS3, TERT, USP48, TEAD4, NTRK3, CD83, PRIM1, RDH5, MEIS2, MAFK, OAZ3, MRPS18B, OSTF1, DAB1, TRIP13, NEXMIF, AQP2, SDF4, SLC51A, GJB3, MRPS17, EXOSC8,
SLC35B2, FUT9, SH2B1, HSF2, NAALAD2, GNA15, CTSG, DCPS, CALR, HTATSF1, PTGER3, USP22, TFAM, UBE2V1, CTF1, LY6G6D, SLURP1, ANKRD49, CTRB2, LGI4, NMT2, ENKD1, PSMA3, MIF, MTF2,
ABCC6, PKIG, GABRG2, SAMD10, ARHGAP29, PRC1, CKAP2, PHF1, MBD6, MYF6, KDELR1, CORO1C, HESX1, CLK1, DPH5, CD5L, SEMA5A, TSPYL1

Decreased expression (244):
AFG2A SLC10A2 TEF FLCN CUEDC2 MAFF UNC50 SULT1B1 GAB1 YES1 TRAK2 JOSD2 CDC73 CDH10 EPHA6 ECI2 TMED2 PCSK4 RC3H2 SH2D2A ESR2 CD72 MYH8 ANAPC13 WIZ
TGFBR2 TRAPPC3 ISCA2 SF3B1 SCPEP1 BET1L POLR2G SLC22A25 EIPR1 RYR2 USP29 HNF4G LGALS2 CTNNBIP1 PDZK1IP1 MAK SYT4 NARS1 STX4 ZBTB2 SEMA6A STX1B NEUROD6 CRABP1 MAN1B1
RBBP7 TH SEMA3A PIGN GABRB3 GDF5 TAT PXMP2 SLC9B2 VDR RARRES2 KCNJ3 SLC2A5 SDHC ORC2 LSS GRPR TRNT1 ANGPT2 RANBP10 TES LYST MTDH ST8SIA3 TJP1
ADRA1A TMX1 ACE2 RANBP3 STAC MAPKAPK5 ZNF503 ACTA1 GPR162 PTPN20 BMX MYO7A ADAM7 PRPF38B CD46 CDCP1 HLA-A KANSL2 SPAG5 UMPS FGFBP1 SST BTG1 TBCE COCH
MAD2L1 SUCLA2 COX14 B2M DMTN NSUN2 CAMK2D ITSN1 EPYC NRP1 CDK18 FBN2 XPO6 RNF123 FOXA1 TBC1D1 HTR1F SLC27A5 ERAL1 SEPTIN10 GCSAM ZNF771 CCNDBP1 S100B RPL7A
NEK1 XRN1 RAMP2 KRT35 LY9 SCG2 RAG2 AVIL CSF2RA CORT G6PC3 UGT2B10 INSIG1 KRT8 SSTR4 ALOX15B PBDC1 SPHK1 TNFSF10 HDGF BIRC6 DDRGK1 ACRBP BLTP2 NUB1
CR2 SCN9A GLI1 DLG3 HSD17B1 CCNA1 GNB4 PTH1R SFRP4 MMP13 LGALS8 EMP1 GBP2 TPST2 TESK1 PCDH7 BANF1 COX7B LFNG CCL11 PRRG2 COX8A MPO SNCA GABARAPL1
CHRNB1 GNAT1 LEFTY1 ZFP36L2 NDUFC2 RNF112 DOCK2 EIF5A MMP3 TASOR SMAD5 HAND2 SEMA4B DCP1A RNF38 FGF19 EPHA7 ATP9A PPT1 TRAIP SCN3A SHBG ADAM22 PSMB8 HSPB1
ESRP1 VPS35 IL7 PARK7 IVD UPP1 NTHL1 AGTR2 HDLBP UROS PIP CNOT1 IKZF2 BPIFA2 BTF3 GLA APBB1 CANT1 POR PAX9 EPO AASS MS4A2 CRISP2 SMARCAD1
SYPL2 UCHL1 STBD1 P2RY2 ACVRL1 PLCB1 LRIG1 CLN8 KCMF1 ST3GAL6 SYNGR4 RPP25L GABRR1 EIF2AK1 XDH HNRNPA2B1 RPF1 FABP2 VHL
